Gene set: GENES_CORRELATED_WITH_IRF4_DEPENDENCY
Species: Homo sapiens
Database: MSigDB 2026.2.Hs, computational perturbation signatures
Description: Genes correlated with the sensitivity to CRISPR knockdown of gene IRF4. The procedure to generate this gene set is as follows: we began by generating a CRISPR sensitivity vector using the negative relative cell viability readouts from the DepMap CRISPR screen (release 25Q3, Broad Institute) for gene IRF4. We aligned this dependency data with DepMap global mRNA expression data (CCLE mRNA, release 25Q3), retaining only the 1,106 cell lines present in both datasets. The overlapping samples were randomly partitioned into a Training Set (66%) and a Test Set (34%). Using an information-theoretic association metric, we quantified the association between the CRISPR dependency target and the mRNA expression of every gene in the training set. This process ranked genes based on how closely their expression aligned with the specific gene IRF4 CRISPR dependency. Subsequently, we performed a gene set optimization procedure. Using varying numbers of the top-ranked genes we constructed candidate gene signatures. We then computed the association of their ssGSEA-derived enrichment scores against the CRISPR target, and identified the gene set size that maximized the association score in the training data. This procedure defined the final genetic perturbation-based gene set for gene IRF4. Finally, we validated the gene set against the target in the test set to ensure it exceeded a minimum association threshold (0.20).

Members (65):
ANKRD44, AP1S2, APOBEC3C, APOBEC3D, ARL14EP, ASB8, ATM, BBC3, BCL2, BLOC1S5, BLOC1S6, BTN2A2, CDC16, CYFIP2, DMXL1, DTNBP1, DUSP22, EDEM1, EXOC2, FKBP11, GPSM3, IFI16, IFNAR2, INPP5B, IRAK4,
IRF4, LONRF1, LPXN, MBLAC2, MDM2, ME2, MEX3C, PARN, PCGF5, PIM2, PINX1, PPM1K, PPP3CC, R3HCC1L, RAD17, RNF113A, RPL19, SEC11C, SESN2, SHLD3, SHOC2, SLC1A4, SLC25A46, SNX25, SRRD,
SYNE1, TENT2, TERF2IP, TMEM243, TMEM268, TRPV2, TSC22D4, TXNDC11, UBE2J1, UTP3, WIPF1, YBEY, ZC3H7A, ZMAT3, ZNF800
